# Myoc OE mouse GSE1835 sample 296

Organism: Mus musculus
Source: Enrichr library Gene Perturbations from GEO
Set type: genes differentially expressed after knockdown, knockout, mutation or overexpression of the named gene
Resource: http://www.ncbi.nlm.nih.gov/geo/

Up-regulated or higher (215):
A2m, Acta1, Aldoc, Anapc13, Apod, Apoe, Aqp1, Atp5f1c, Atp5mc3, Atp5mf, Atp5pd, Atp5pf, Basp1, Bsg, Ca3, Calm2, Chchd1, Chchd10, Cldn10, Cltrn, Cnbp, Col3a1, Cox6b1, Cox6c, Cox7a2,
Cox8b, Coxfa4, Crip1, Crygb, Cst3, Dapl1, Dcn, Dct, Dpt, Eif3e, Eif4a1, Eno3, Erh, Fabp5, Fstl1, Gapdh, Cycs, Gm10221, Gm10268, Gm10269, Gm10335, Gm12191, Gm16374, Gm2710, Gm3150,
GM3601, Gm5526, Gm5805, Gng11, Gpx4, Gpx8, Gstm5, H2ac23, H2az1, Hba-a2, Hbb-b1, Hint1, Hmgb1, Hmgn2-ps1, Hsp90aa1, Igfbp2, Immp1l, Itgb8, Itm2a, Kera, Krt12, Laptm4a, Lgals1, LOC100044627, LOC100048552,
LOC100503055, LOC100504949, LOC630855, Lum, Mb, Mdk, Mlana, Mpc1, Pfn2, Mrfap1, Myh2, Myh3, Myl1, Myl6, Myl9, Mylpf, Naca, Ndufa1, Ndufa13, Ndufa2, Ndufa5, Ndufa6, Ndufb11, Ndufb4c, Ndufb5,
Ndufc1, Ndufc2, Ndufs8, Ndufv2, Nme2, Npy, Nrep, Oat, Ogn, Id3, Pcna, Pdcd5, Pltp, Polr2k, Pon1, Ppia, Ppp1cc, Ppp1r3c, Prdx3, Psma4, Psmb6, Psmb7, Ptgds, Pvalb, Rbm3,
Rbp1, Rdh5, Rgr, Rlbp1, Rpe65, Rpl10a, Rpl11, Rpl13, Rpl15, Rpl18a, Rpl19, Rpl21, Rpl22, Rpl22l1, Rpl23, Rpl24, Rpl26, Rpl27a, Rpl3, Rpl31-ps12, Rpl31-ps17, Rpl32, Rpl34, Rpl35, Rpl35a,
Rpl36, Rpl36al, Rpl36a, Rpl37a, Rpl38, Rpl4, Rpl5, Rpl6, Rpl9, Rplp0, Rplp1, Rplp2, Rps10, Rps12-ps24, Rps14, Rps15, Rps16-ps2, Rps17, Rps18, Rps18-ps6, Rps20, Rps21, Rps23, Rps24, Rps25, Rps26,
Rps27a, Rps27l, Rps27rt, Rps29, Rps3, Rps3a1, Rps4x, Rps5, Rps6-ps4, Rps7, Rps8, Rpsa, S100a10, Sec61g, Selenow, Sem1, Serpinf1, Smpx, Snrpd2, Sumo1, Sumo2, Swi5, Tbca, Tceal9, Tmem256,
Tnmd, Tnnc2, Trf, Tspan6, Ttr, Tyr, Ubb-ps, Uba52, Uqcr11, Uqcrb, Uqcrh, Vamp8, Vps35, Xist

Down-regulated or lower (385):
3930401B19Rik, Abi3bp, Acadm, Actg1, Actn4, Actr3, Adh1, Adrb2, ADSS, Aff4, Ahnak, Ahnak2, AI661453, AIM1, Akr1a1, Aldh3a1, Alox12e, Anp32b, Anxa1, Anxa2, Anxa5, Anxa7, Anxa8, Aqp3, Aqp5,
Arf1, Arhgdib, Arl6ip5, Arpc2, Arpc3, Arrdc3, Asprv1, Atosb, Atp1a1, Atp1b3, Atp2b1, Atp5mk, Atp6ap1, Atp6ap2, Atp6v0c, Atp6v1d, BC094435, BC100530, Bcap31, Bhlhe40, Btf3, Btg1, Ca6, Calm1, Calml3,
Calr, Capg, Capn2, Cbr2, Ccn2, Ccnd1, Cct2, Cd24a, Cd44, Cdc42, Cdh1, Cdh11, Cdipt, Ceacam1, Ces1d, Chp1, Ckmt1, Cldn4, Cldn7, Clic1, Clic3, Clint1, Cltc, Cmas, Cndp2,
Cnn3, Col17a1, Copg2, Cox5a, Crim1, Cstb, Cstf2t, Ctnna1, Ctnnb1, Cttn, Cwh43, Cyfip1, Cyp2f2, Cyp4a12a, Dazap2, Dbp, Dctn6, Ddit4, Ddx17, Ddx3y, Ddx5, Dennd4c, Dhx15, Dmrta2, Dsc2,
Dsc3, Dsg1a, Dsp, Dst, Dstn, Ebp, Ecm1, Eef1g, Eef2, Eeig2, Efemp1, Egln3, Eif4g2, Eif5a, Elf3, Emp1, Eno1b, Enpp3, Epas1, Hlf, Ephx1, Eppk1, Eps8l2, Erbb3, Erbin, Ermp1,
Esrp1, Ezr, F11r, Fam120a, Fat1, Fcho2, Fdps, Flna, Fosl2, Fth1, Fus, Fxyd3, Galnt7, Gcsh, Gja1, Gjb2, Gk, Gltp, Glul, Gm11847, GM19420, GM19558, Gm19579, Gm4076, Gm6402,
Gm6788, Golga7, Gpx1, Gsn, Gsta4, Gsto1, Gyg1, H2-L, H3f3b, H60c, Hectd1, Hmgcs1, Hnrnpa2b1, Hnrnpa3, Hnrnpf, Hnrnph1, Hnrnpk, Hnrnpul1, Hopx, Hsp90ab1, Hspa1a, Hspa1b, Hspa8, Hspb1, Ifi202b,
Ifit1bl1, Ifitm1, Ifitm3, Ikzf2, Insig1, Iqgap1, Irf1, Irf6, Itga6, Itm2b, Itpr3, Ivns1abp, Jag1, Jdp2, Jup, Kctd12, Rbp2, Kif21a, Klf4, Krt13, Krt14, Krt15, Krt19, Krt4, Krt5,
Krt6a, Krt6b, Krt7, Krt78, Krt8, Krt80, Lad1, Lamp1, Lancl1, Laptm4b, Larp4b, Lasp1, Lgals3, Lgalsl, Lmo7, LOC100503721, LOC100505062, Lrrc58, Ly6a, Ly6e, Lypd2, Lypd3, Macroh2a1, Mal, Mal2,
Map1lc3b, Mcl1, Mcm4, Met, Mgp, Mid1ip1, Mknk2, Morf4l1-ps1, Mpzl2, Mreg, Mt2, Muc15, Muc4, Myadm, Myh14, Myl12a, Mylk, Neat1, Nfkbia, Nfkbiz, Niban2, Nptn, Nudt4, Oaz1, Odc1,
Pabpc1, Parp12, Pcbp1, Pcbp2, Pdcd4, Pdzk1ip1, Perp, Pfn1, Pglyrp1, Pkp1, Plac8, Plec, Plet1, Plp2, Pls3, Pof1b, Ppl, Ppp1ca, Ppp1cb, Ppp2r1a, Prdx6, Prkci, Prom1, Prpf8, Prss27,
Psca, Psmc2, Psmc5, Psme1, Ptgr1, Rab11a, Rab6a, Rab7, Rad21, Ran, Rdx, Reep3, Rgs5, Rhoa, Rhob, Ripk4, Rnh1, Rnpep, Romo1, Rpl14, Rpl17, Rpl39-ps1, Rpl41, Rps11, Rps12,
Rps13, Rps2, Rtn3, S100a11, S100a16, S100a6, Samd9l, Sat1, Scd2, Scel, Scin, Sdc1, Septin5, Septin7, Serinc3, Serpinb5, Sesn1, Sf3b1, Sfn, Sfr1, Sgk1, Sh3bgrl3, Skp1, Slc12a2, Gda,
Slc25a3, Slc25a5, Slc5a1, Slc6a14, Slurp1, Snx17, Sorl1, Spint2, Sptan1, Srsf1, Srsf5, Srsf6, Stk24, Stk35, Sypl1, Tacstd2, Taldo1, Tax1bp3, Tgfbi, Tgm2, Tjp1, Tjp2, Tkt, Tm9sf2, Tma7,
Tmbim1, Tmbim6, Tmc4, Tmed10, Tmed9, Tmem123, Tmem131, Tmem50b, Tmprss11g, Trim29, Tsc22d3, Tubb2b, Txnip, Ubc, Ubl3, Ugt1a10, Upk1b, Upk3bl, Upp1, Uqcrc1, Vcl, Vdac1, Vim, Wasf2, Wdr1,
Wfdc18, Wfs1, Ybx3, Ywhab, Ywhae, Ywhah, Ywhaz, Zfp185, Zfp750

Study: GSE1835
